# pimozide-1562

Organism: Homo sapiens
Source: Harmonizome dataset CMAP Signatures of Differentially Expressed Genes for Small Molecules
Set type: small molecule perturbation
Association: gene-small molecule associations by differential expression of gene following small molecule perturbation
Measurement: gene expression by microarray

Increased expression (99):
AAK1, ABCD4, ACTC1, AFF2, ANKMY1, BCL3, BICDL1, CASD1, CCPG1, CD2BP2, CLDN10, CLEC11A, CNNM2, CUX1, DEAF1, DEFB1, DIO2, DNAJB12, DSN1, DUSP2, EGR4, ELK1, ELN, EMX1, ENOX2,
EPS8L1, FAM153A, FKBP9, FLII, FMOD, FOLH1, FTH1P5, GABARAPL1, GHRHR, GM2A, GNB3, GPR183, HDAC7, HMGA2, IL24, JAG1, LBP, LILRB3, LSG1, MAST2, METTL5, MOB3B, MS4A1, MYL10, MYO1A,
MYO1C, NDE1, NR4A2, NUDT4, PAK4, PCDH17, PDCD2, PDGFA, PHF8, PHOX2B, PIN4, PLCB2, PLD1, PLD2, PLSCR1, PPP1R14D, PVR, RAB3IL1, RARB, RIMS2, RIN3, RTEL1, RUNDC3A, SAG, SAT1,
SDC2, SGK1, SIGLEC7, SIK2, SLC4A7, SOCS3, SPN, SRSF11, TCP10L, TCTN2, THTPA, TM2D1, TNFRSF13B, TP53I11, TP63, TUBA4B, TUFT1, UBOX5, UNC13B, USF2, XPA, ZFR2, ZNF451, ZNF701

Decreased expression (100):
BMS1, OSGEPL1, SLN, IARS2, VLDLR, MXI1, PBX3, HSPB1, TMEM11, ERCC2, HILPDA, RASSF1, HSPBP1, SNX17, RPS6KC1, SPRY1, MYLIP, ALDOC, TMEM50A, RPL23AP32, MRM3, FAM114A2, EMD, PPRC1, STRA13,
ANKZF1, NCF1C, MLST8, CNPY3, YARS1, GSTM3, AP1G1, DPF2, CD69, FBXO5, DHX8, PTPRCAP, ADRB2, MRPS28, TMEM45A, CEP85, ARPC1A, MBIP, QTRT2, RPP14, SLC2A5, ABCC4, PIN1, BNIP3, CYTIP,
TSEN2, PRKCD, ZNRD2, GINS2, BABAM1, PRRC1, HPCAL1, P4HA1, NREP, XYLT1, CBLL1, RAPGEF6, TSLIG2, PCOLCE2, S100A6, PSME3IP1, GTF3C4, ERO1A, NDRG1, MINDY3, HMG20A, CCL2, MAPKBP1, OR1D2, ZNF395,
FCGR2B, HSPA5, INTS13, DEF8, TOMM22, RRP1, LIAS, KDM3A, MINDY1, CHST10, STC2, RRAGA, TBL3, PRTN3, MRPL28, CLTCL1, CDK8, ADM, PTGS2, S100A12, TAF4B, ZNF804A, NHERF1, LPAR6, SLC9A1
